# STK16 knockdown 96h HA1E

Organism: Homo sapiens
Source: Enrichr library L1000 Kinase and GPCR Perturbations
Set type: genes differentially expressed after knockdown, knockout, mutation or overexpression of the named gene
Resource: https://clue.io/

Up-regulated or higher (300):
AADAC, ACTL7A, ADCY3, AGFG2, ALKBH4, AMHR2, ANKRD12, APAF1, APOBR, AQR, ARMH3, ARPIN, ATG12, ATG2A, ATXN3, BCAN, BCAP29, BCL3, BIN3-IT1, BRD1, BRD4, C1orf35, C22orf31, C2orf42, CACNA1B,
CAPN5, CARD9, CASP9, CAV3, CBX7, CCDC22, CCDC92, CCNO, CCR1, CDK5RAP1, CELSR3, CEP135, CEP152, CEP164, CEP295, CFAP46, CGRRF1, CHD4, CLCN5, CLIC2, CLMN, CLPX, CNOT8, COL19A1, COX4I1,
CPNE1, CPNE6, CRACDL, CREBZF, CUL9, CYP4F8, CYTIP, DAPK2, DCAKD, DCUN1D2, DDB1, DGCR6L, DHX34, DHX58, DNAJC17, DNAJC6, DOCK6, DTNB, EDN2, EEF1A1, EFCAB11, ENGASE, ENOPH1, ETV1, EXOSC5,
FAABTP, FAM76A, FAN1, FARS2, FBXL8, FCAR, FICD, FLJ42627, FNDC11, FPGT, GABARAPL3, GADD45GIP1, GALR2, GMPR, GNB1L, GNB5, GOLGB1, GPR4, GSTM2, H2BC15, HAGH, HDAC3, HECA, HMG20A, HMGN3,
HNF4G, HNRNPUL1, HOXA2, HSD17B8, IFI35, IFI44L, IFT88, INE1, INTS6, IRAK4, IREB2, IRF3, IRF7, IST1, ITGA9, KANK3, KDM4C, KHDC1L, KLHL24, KNL1, KRTAP5-9, L3MBTL1, LAGE3, LAP3, LHFPL6,
LILRA1, LINC00472, LMTK2, LOC257152, LOC647070, LOXL2, LRPPRC, LRRC32, LY6G6E, LZTFL1, MAGEB3, MANBA, MAPK4, MBTD1, MFAP1, MFF, MIA2, MKNK2, MKRN7P, MOSPD1, MRM1, MRPL4, MSH4, MSR1, MST1L,
MTMR1, MYL10, MYOG, NAT1, NBR2, NCOA3, NDUFAF7, NECAB3, NEMP1, NFAT5, NINJ1, NPFF, NR2C2, NR5A1, NRG2, NUMA1, OR3A2, OSBPL2, OXSM, PDCD1, PDE4DIP, PDE7B, PDGFA, PELO, PEX16,
PGS1, PHEX, PHKG1, PIK3R3, PIKFYVE, PLCH2, PLSCR1, PNPLA2, POU3F4, PPP1R3D, PRIM2, PRKACB, PRKCQ, PRPF8, PRRC2C, PRUNE1, PSMB8, PTCD1, PWP2, QPCTL, RAB27A, RAB28, RAB40A, RALGAPB, RALGPS1,
RAMP2, RAPSN, RAX, RBL2, RBM26, RFX1, RGR, RINT1, RIOK2, RIOX2, RNASEL, RNF121, RP2, RPL32, RPS10, RPS23, RREB1, RTN2, SACK1E, SCAI, SCARF1, SCN9A, SCO2, SDHA, SDK2,
SEC24D, SEL1L, SH3TC2, SHFL, SLC16A8, SLC24A1, SLC30A4, SLC34A1, SLC38A1, SLC7A6, SMAD5, SMAD6, SMIM8, SOS2, SOX18, STX4, TAS2R14, TBCD, TBK1, TBX1, TBX2, TCP10L, TCP11L1, TEC, TERT,
TEX14, TEX28, TEX41, THAP3, TLE6, TLR3, TMA16, TMEM39A, TNFSF18, TNS2, TOX4, TP53BP1, TRAPPC2, TRIM5, TRMT13, TSGA10, TSPO2, TYW1, UBAP2, UBASH3A, UBE2B, UBFD1, UFL1, UST, VAV3,
WDR25, WIPI1, YJU2B, YWHAB, ZBTB17, ZBTB38, ZC3H11A, ZC3H7B, ZCCHC2, ZFTRAF1, ZKSCAN5, ZMAT5, ZMYM1, ZNF148, ZNF205, ZNF227, ZNF234, ZNF34, ZNF426, ZNF440, ZNF518A, ZNF609, ZNF783, ZSWIM1, ZXDC

Down-regulated or lower (300):
PNLIP, FEV, PAX3, AFF2, ZNF221, ZMAT4, CCT5, LUZP1, HYAL4, RNPEPL1, LORICRIN, PIK3CG, GRIA3, MTHFD1, WRNIP1, DPH5, NPTXR, XRCC4, RPL27, MSN, AZGP1P1, BMPR1B, SCN7A, MADCAM1, SLC49A3,
HIVEP3, LINC00312, TREH, MTSS2, LOC79999, KSR1, RHOF, SMARCC1, CAPNS1, TBC1D19, FN1, CACNG4, TAGLN, BHLHE41, TYMS, PSMD1, OR1F2P, HILPDA, NCAPH, ATP13A3, NOVA2, NF2, LIMD2, GDNF, PEX6,
CCN1, PAK2, ZNF552, CHST10, CLCF1, TYW2, FAM66D, PSMC4, NR1I3, PDLIM7, CNGB3, NDUFA9, PRAF2, SPP2, EYA3, KDM8, SLC12A7, PRUNE2, TMEM121, ANKMY1, MDM4, DDX43, FOCAD, CTDNEP1, RBM38,
TFEB, ATF5, P3H3, LIMS2, ITGB3, FKBP1A, FCN3, JAK3, MRTFA, AGO1, GRM5, HLA-DRB6, TSR1, PERP, ULBP1, KIAA0485, VPS41, ADO, NLGN1, RABGGTA, METTL13, TAT, GAGE1, NFE2L1, NLRP1,
CCNB1IP1, NABP1, TSPAN2, SCGB1D2, PAX9, TRBV10-2, TPM1, DRAM1, KIAA0040, ACTG2, INSRR, OR12D2, ANXA2, FUT9, ELOVL1, OR2F1, FGF18, OR1D2, SETBP1, IGHV5-78, GNL3LP1, HGF, TUB, ATP2B4, NCR2,
DBN1, MRPS18C, SCIN, LGALS4, DPP3, GNAI3, SIX5, PLA2G3, ACAN, SMAD9, ITFG1, ABI2, VGLL3, CARM1, HABP4, CDX4, KCNH6, KIFC3, IL21R, RPS6KA6, LARP1, GNAS, FMO6P, PMPCB, OCM2,
VIM, RAB3D, CRYGC, SLC28A1, OSBPL10, SULT4A1, CSRP1, TAL1, FUZ, PSMC1, PKNOX2, TLCD3A, EIF3F, SIRT6, MED21, PRKD1, ALOXE3, TPM2, REEP2, PRPH, ATG10, TACR1, MAST2, DUSP3, GDF11,
PFDN1, TNKS, ZNF646, SLC11A2, GVINP1, P2RX2, ZKSCAN7, TOP3A, CCN2, ANXA2P3, TUBB1, TUBA1A, PSMA2, SLC52A1, CLTA, RPLP2, GPATCH4, GSPT1, BTN2A3P, NXN, BRD7, SEMA4F, ACTA2, KCNQ3, KAZN,
MAP4, POGLUT1, ZYX, LCE2B, NDRG3, POLR3F, AOC4P, RAN, KRT2, BORCS8, RAPGEFL1, BMP1, FLJ11710, KDM1A, M6PR, C3orf18, WDR83OS, SLCO1A2, HMGB1, TBKBP1, MYH13, CA5A, VSX1, JRK, IDH3B,
RFPL3, VPREB1, PPP1R12A, SPAG7, TRPM1, CNN1, WDR4, NOC3L, ODF1, KLRD1, DUX4L8, SPTBN5, ARSL, LINC01565, SMPD1, PXDC1, ENO1, CXCR1, RUNX2, PUS7, ZNF257, RPL34, LAT2, MAPK8IP2, PDZD7,
NPR2, ZNF208, DIAPH1, TRIM10, PRORP, ACP6, EPB41, GJA1, SYNGR1, NELFE, TYRP1, TINF2, C13ORF41, SRPK1, ICAM5, TPPP, DDX23, NOP14-AS1, TEKT2, PAWR, KRT85, TBC1D29P, MAP1A, LOC100131532, GRIA1,
ESRRB, ZNF747, DNASE2B, VDAC1, PA2G4, STRA6, SMYD2, CBL, CLSTN3, FGF14, MNX1, MGAT5, ACRV1, ATP8B2, DENND5B, KPLCE, MARCHF5, DDAH1, GNAT1, CDKN2A-AS1, NSUN7, INVS, DYNC1H1, NUP153, PSMB6
